Gene list: KRT8
Organism: Homo sapiens
Source: Harmonizome dataset CM4AI KOLF21J CRISPRi Gene Perturbation Atlas
Set type: gene perturbation
Association: gene-gene perturbation associations by differential expression of gene A following perturbation of gene B
Measurement: gene expression by RNA-seq
keratin 8, type II. This gene is a member of the type II keratin family clustered on the long arm of chromosome 12. Type I and type II keratins heteropolymerize to form intermediate-sized filaments in the cytoplasm of epithelial cells. The product of this gene typically dimerizes with keratin 18 to form an intermediate filament in simple single-layered epithelial cells. This protein plays a role in maintaining cellular structural integrity and also functions in signal transduction and cellular differentiation. Mutations in this gene cause cryptogenic cirrhosis. Alternatively spliced transcript variants have been found for this gene. [provided by RefSeq, Jan 2012] (NCBI Entrez Gene Database, 3856)

Increased expression (202):
HTR4, WNT3A, ERAP2, CYP2E1, USP26, NPFFR1, CLEC6A, SPON2, WDR93, ABCB11, ANXA8, ALPK1, ZPLD1, CARD6, SVOP, GOLGA8H, H1-6, CDIPT, LCN10, PCDHB10, MFAP5, TBX20, PRB1, TAS2R3, MYO7B,
RS1, CLDN2, VIT, C1orf87, PCDH8, RSPH6A, FNDC7, CDX1, SLFN14, TNFSF10, SIX3, SIX2, GJB3, GJB1, FN3KRP, NF1, LRRC55, PDIA2, CD160, PDE7B, APOA2, SLC26A1, TBR1, SLC5A1, NFAM1,
MYBPHL, UPK3A, MAGEB2, CSNK2A2IP, CLDN16, VN1R2, TRPC7, STMN4, TBC1D3B, SLC1A7, GC, WNT16, ST6GALNAC2, MCHR2, ZNF726, SPATA31H1, EXOC1L, LINC02268, LRRC8C-DT, CTXND1, MYMK, GARIN1A, RIOX1, GRAP, HTR3E,
FRMD4A, ZNF257, C1QL4, MIP, GDF10, PTP4A1, CBLN3, LIX1, KCNG2, PRR4, IL1R1, OOSP1, SYT15, CNTN6, LTF, LTA, OR13H1, MOV10L1, WNT9B, FRK, TNFRSF14, TDRD9, TGM1, ME2, DES,
APOH, EBF2, LRRC43, TMEM132B, KCNK4, LCNL1, KIF4B, PAPPA, VTCN1, TEX35, EIF3CL, CLCNKA, LY6G5C, GRAP2, ANKRD2, CLCA2, CHRM4, KCNS2, BTNL9, AQP6, CHIT1, FGA, ITGB7, HTR1B, B4GALNT2,
KCNA2, MGP, FOXS1, SAMD7, KLK4, FBXO40, ARR3, WDR48, COX6A2, AGXT2, CHI3L2, DHH, PPP1R14D, C8orf89, ERGIC1, RALB, IL17B, ADAT3, OR6J1, BOLA2, UPP2, SGCA, EPHB3, SLC35B3, SPINK14,
CRYGB, HIC1, ITIH2, BMP5, CMSS1, TCP11, FGR, TMEM215, TMEM217, ANGPTL5, AMPD1, IFITM10, GHRH, TMEM132E, SPMIP9, HSH2D, GJB7, EGFL7, RPUSD2, HES4, BET1L, PPP1R9B, TMF1, TBKBP1, SLC37A2,
RNASEH1, CASR, NCAPD2, MT1H, VPS35, OPHN1, ARHGEF11, ABCF3, ARHGEF10L, SFXN5, LIPT1, ARL4C, PSMD7, ZDHHC2, ANAPC10, MED13, DYDC2, TC2N, CDK6, SHANK1, DET1, ZNF844, ESYT2, FIGNL1, ANKDD1B,
PGM2, ARSB

Decreased expression (97):
- KRT8 (keratin 8)
- IRF9 (interferon regulatory factor 9)
- ZNF343 (zinc finger protein 343)
- PCDHA9 (protocadherin alpha 9)
- C4orf46 (chromosome 4 open reading frame 46)
- HGF (hepatocyte growth factor)
- MORC3 (MORC family CW-type zinc finger 3)
- CHMP2B (charged multivesicular body protein 2B)
- SATL1 (spermidine/spermine N1-acetyl transferase like 1)
- CCDC6 (coiled-coil domain containing 6)
- VPS33A (VPS33A core subunit of CORVET and HOPS complexes)
- MAGEA4 (MAGE family member A4)
- CNTNAP5 (contactin associated protein family member 5)
- NTNG2 (netrin G2)
- KCNIP2 (potassium voltage-gated channel interacting protein 2)
- PSTPIP1 (proline-serine-threonine phosphatase interacting protein 1)
- FAM110B (family with sequence similarity 110 member B)
- AQP3 (aquaporin 3 (Gill blood group))
- ZNF227 (zinc finger protein 227)
- HEY1 (hes related family bHLH transcription factor with YRPW motif 1)
- RAB5C (RAB5C, member RAS oncogene family)
- CFD (complement factor D)
- RBMS3 (RNA binding motif single stranded interacting protein 3)
- FBP2 (fructose-bisphosphatase 2)
- PF4 (platelet factor 4)
- FXN (frataxin)
- HAPLN2 (hyaluronan and proteoglycan link protein 2)
- ANKFN1 (ankyrin repeat and fibronectin type III domain containing 1)
- OR52P1 (olfactory receptor family 52 subfamily P member 1 (gene/pseudogene))
- PTGS1 (prostaglandin-endoperoxide synthase 1)
- CLCN2 (chloride voltage-gated channel 2)
- LRRIQ4 (leucine rich repeats and IQ motif containing 4)
- TMC3 (transmembrane channel like 3)
- THSD1 (thrombospondin type 1 domain containing 1)
- GTF2IRD2 (GTF2I repeat domain containing 2)
- NME5 (NME/NM23 family member 5)
- FMO3 (flavin containing dimethylaniline monoxygenase 3)
- RSPH4A (radial spoke head component 4A)
- COL7A1 (collagen type VII alpha 1 chain)
- SRL (sarcalumenin)
- FAM153A (family with sequence similarity 153 member A)
- HSPB6 (heat shock protein family B (small) member 6)
- IL15RA (interleukin 15 receptor subunit alpha)
- LEKR1 (leucine, glutamate and lysine rich 1)
- BTBD19 (BTB domain containing 19)
- ALDH3B1 (aldehyde dehydrogenase 3 family member B1)
- MSANTD1 (Myb/SANT DNA binding domain containing 1)
- OPN1SW (opsin 1, short wave sensitive)
- RSPH10B2 (radial spoke head 10 homolog B2)
- RP1 (RP1 axonemal microtubule associated)
- FNDC1 (fibronectin type III domain containing 1)
- TNMD (tenomodulin)
- LRP1 (LDL receptor related protein 1)
- MAPK8IP2 (mitogen-activated protein kinase 8 interacting protein 2)
- FOSB (FosB proto-oncogene, AP-1 transcription factor subunit)
- SPDYE2B (speedy/RINGO cell cycle regulator family member E2B)
- CTSO (cathepsin O)
- SNTN (sentan, cilia apical structure protein)
- VPREB3 (V-set pre-B cell surrogate light chain 3)
- KCNJ10 (potassium inwardly rectifying channel subfamily J member 10)
- ADIPOR1 (adiponectin receptor 1)
- CD302 (CD302 molecule)
- RFTN1 (raftlin, lipid raft linker 1)
- NCSTN (nicastrin)
- NPIPA2 (nuclear pore complex interacting protein family member A2)
- FAM107B (family with sequence similarity 107 member B)
- ITPR3 (inositol 1,4,5-trisphosphate receptor type 3)
- RASD2 (RASD family member 2)
- GRM4 (glutamate metabotropic receptor 4)
- OR1F1 (olfactory receptor family 1 subfamily F member 1)
- TMEM255B (transmembrane protein 255B)
- SOX21 (SRY-box transcription factor 21)
- SAP18 (Sin3A associated protein 18)
- NIPSNAP3B (nipsnap homolog 3B)
- PEX5L (peroxisomal biogenesis factor 5 like)
- SLC60A1 (solute carrier family 60 member 1)
- UBE2M (ubiquitin conjugating enzyme E2 M)
- ARL6 (ARF like GTPase 6)
- DCST2 (DC-STAMP domain containing 2)
- XKRX (XK related X-linked)
- IGSF23 (immunoglobulin superfamily member 23)
- MSH3 (mutS homolog 3)
- CNTD1 (cyclin N-terminal domain containing 1)
- PLP1 (proteolipid protein 1)
- NHEJ1 (non-homologous end joining factor 1)
- TET3 (tet methylcytosine dioxygenase 3)
- ARID5B (AT-rich interaction domain 5B)
- DCAF13 (DDB1 and CUL4 associated factor 13)
- OR2H2 (olfactory receptor family 2 subfamily H member 2)
- CD70 (CD70 molecule)
- CD36 (CD36 molecule (CD36 blood group))
- CDCA7 (cell division cycle associated 7)
- PYCR1 (pyrroline-5-carboxylate reductase 1)
- LRRC17 (leucine rich repeat containing 17)
- TMEM182 (transmembrane protein 182)
- TERF1 (telomeric repeat binding factor 1)
- USP54 (ubiquitin specific peptidase 54)
